Organism: Homo sapiens
Source: Enrichr library LINCS L1000 Chem Pert
Set type: genes differentially expressed after treatment with a drug or compound
Resource: https://clue.io/

Up-regulated or higher (75):
H3C11, CREB1, HEMK1, TAF6, HLF, ERBB3, SH3BP5, UBQLN2, WSB1, CALM1, FGF5, TSKU, NPAS2, CEP131, AKIRIN2-AS1, BCLAF1, CTNNA1, CHD8, EDEM3, ACSF2, ATXN2L, POP4, AAK1, VAV3, HNRNPAB,
PSMD9, CAPN10, C1QB, PIGB, ANKRA2, ATP2B1, TSC22D3, ARFGAP1, HSPG2, CUL4B, CTBP2, PCLAF, HEBP1, APOE, UBE2J1, COL19A1, PTPN18, NFATC4, DKK3, DCAF11, AKR1A1, AP2S1, LCOR, EPS8L1, BAP1,
C1QA, P4HTM, AVEN, PLSCR3, HLTF, GABRR2, TSPAN3, ETHE1, RFC5, PRKCQ, APOA1, JPT2, CCDC6, CACNG5, ITPR1, AKR1B1, NOSIP, NFATC3, CACNG4, CLN8, HOMER2, TCERG1, ARMC1, CHRNA4, EIF2D

Down-regulated or lower (29):
ABHD5, ACO2, ADRA1A, ANK2, ANKRD12, BABAM2, BLNK, BTF3P11, CCNC, CD81, CHD3, DDX3X, DSP, ELK4, ETF1, GFPT1, IL16, ITGB4, MAPKAPK2, MELK, NOS3, NR0B1, NR0B2, SGF29, TMCO1,
TP53BP1, ZSCAN2, ZSCAN5A, ZWINT

Set: CPC018 HT29 6H-mebendazole-10.0
